Organism: Homo sapiens
Source: Harmonizome dataset LINCS L1000 CMAP CRISPR Knockout Consensus Signatures
Set type: gene perturbation
Association: gene-gene associations by differential expression of gene A following perturbation of gene B
Measurement: gene expression by L1000 assay

Increased expression (250):
XIC GABRP S100A8 CXCL12 PAN2 TCN1 TFF1 KRT7 SMC1A S100A9 PSCA ALB CCNA2 NFATC3 FABP4 RBMS1 MUC5AC GOLGA8A LINC00623 SPRR3 SFRP1 HOXC6 TESC TPM4 IFI16
LYZ ROBO1 SFRP4 XPO7 STXBP2 CCNB1 CLTB TFRC L1CAM KRT13 PEG3 LTF ADH1B SERPINA3 PITX1 SLC6A14 S100P AKAP12 CSTA CYP1B1 MPO F3 S100A12 FLNA IKBKE
OPHN1 IL32 DHRS2 GUCY2C MFAP5 MYBL2 KYNU SRPX2 GREM1 PDE8B SLC5A6 NHERF1 TMED9 VLDLR STC1 CEMIP CD14 MUC5B DUOX2 AP1S1 MBD2 AURKB CXCL5 EIF5A BHLHE41
EEF1A2 HAND2-AS1 ZYX C7 IFRD2 CD163 FPGS CRABP1 AOPEP ARNT2 SCD5 MLXIP RFC2 TRPS1 GNAS MMP7 ANXA1 HOMER1 KRT15 SPHK1 TWF2 CLIC3 ARPC1B CNN2 TMEM45A
ZRSR2 GFPT2 FXYD5 GAS1 CTSC PDAP1 PHLDA1 MARCO CRABP2 IL1RN PLK1 ANXA3 SLC43A3 PON3 FADS3 LPIN1 FGF1 BAX AOX1 SCGB2A1 NCAM1 EGR2 PSAP SOBP CSGALNACT1
GYPC CHGB FBP1 PODXL TFF2 PLCB4 EPB41L4B ERAP2 FCN1 HACD3 HSPA1A CSK GABRE RAB5C TNNC1 FYB1 MNDA LY6D ADAMTS5 TMPRSS4 EIF2S3 PCBP2 MEIS2 HBEGF LRRN3
MKNK2 C4BPB DHRS3 ADGRL2 MAL BLTP2 GALNT3 CALR DDR2 ALDH3B2 CDV3 ME2 NLGN4X HSPA8 PFKFB3 ASAP1 HSPA6 PLAUR SLC4A1 COL10A1 THBS4 TAGLN KLF6 SERPINA5 ORC1
SEMA3C PLXNA1 ZNF185 ADM NR2F2 ETHE1 FOXG1 TWIST1 TRIM29 ACTN4 PIK3CD CHEK1 MARCKS DSG3 GCH1 MUC16 AIM2 GPI SIM2 ANXA10 MT2A GTPBP8 ALDOA SERPINB5 LGALS13
SAMD9 FHOD3 SEC61A1 CANX ATAD2 CD40 TCIM PCDH9 PCSK1 ADGRE5 MBOAT2 MCM2 RNASET2 NPM1 LPXN CTSE NOP16 ESR1 PSMC3 DLST LMAN1 PTPRM TCIRG1 PRKCA DENND1B
MTA1 PRMT1 MSL1 GCNT3 ACTA2 RHCG CEL KLHDC8A GRIK2 ZC2HC1A COL14A1 ANXA2 ACTG2 HYAL1 ELAVL4 DPYD YWHAE DCN ESRP1 PTGER4 SLC7A7 LHFPL2 POU4F1 TMEM255A LCP1

Decreased expression (249):
RPS4Y1, EIF1AY, KDM5D, CHKB, DDX3Y, STAT3, ARHGAP29, DEGS1, EFNB2, ABCC4, MAP7, CXCL14, IFI6, SFN, ATP6V1D, FRZB, CPM, SERPINE2, RNASE1, RAB40B, TPSAB1, ELOVL5, FGFR3, HOPX, PDGFC,
SLC3A1, JCHAIN, SPON1, ZSCAN18, MALL, PCK1, CYBRD1, EIF5, PTPRD, HMGB3, PPP3CA, TSPAN12, CNN3, SELENOP, AKR1C3, DDAH1, ADIRF, SERPINI1, MET, ZBTB18, PRKCZ, ALDH3A2, AKR7A2, GNA11, GUCY1B1,
SGMS1, IL6R, GJA1, SAR1B, ANXA4, UGT2B17, NPY, AMACR, GSTT1, AGT, TSPAN7, ADCY9, DPP4, RHOB, CHN2, SPINK2, SPRY1, CLGN, NAV3, COA3, SEL1L3, CDSN, RNPS1, ARG1, SLC7A8,
LRRC17, GLUD1, USP9Y, BLTP1, HERPUD1, SC5D, DSC1, HMGCS1, MAGEB2, ACVR1, LCE2B, CLEC3B, EZR, JPT2, SLC26A2, PBLD, EPHA4, NEFH, KCNJ2, QDPR, MRTFB, DCXR, SPARCL1, RAPGEF2, RALGAPA1,
MTCL1, IMPA2, KCNS3, LPAR1, LORICRIN, PDPK1, ZNF329, DAAM2, TMSB15A, APOD, ANPEP, UGCG, TMEM106B, PTP4A1, RDH11, IL1R1, ABCG1, SCUBE2, SFTPA2, CRYM, ELN, HSPA2, GPRC5B, FGFR1, COL4A5,
KRAS, SFTPC, VWA1, HMGN5, POLR2L, PLA1A, C1orf115, SCRG1, ADGRF5, PPM1B, MGAT2, FAM30A, DNMT3B, NINJ2, DIRAS2, ARL4A, G3BP2, LAMP3, TOX3, HSD17B12, IFI27, RPA3, COCH, PRKAR1A, CA12,
ITPRID2, SLC37A4, FOXF1, AKR7A3, TEX30, NMU, THAP12, VCAM1, CLU, CDH1, TPD52, BNIP3, CXCL13, PLPP1, GRSF1, KLHL23, DCLK1, GAS6, GNG10, CCND2, KAZN, SIRT3, PLA2G12A, EAF2, FAM149A,
BBS1, PIK3C2A, ACE2, CPA3, RAPGEF5, CAT, NAT1, LOXL1, EHHADH, NPC2, DCK, FBXL5, NVL, EAPP, SLC44A4, RPS5, PLS1, RP2, XYLT1, F2RL1, SLC47A1, INTS6, CKS2, SLC25A16, NSL1,
ACP3, AKR1B1, SPP1, SFTPD, HAL, DMAC2L, SKP1, GSTM3, H2BC12, FBXO3, SEC23A, CLCN3, RGCC, DLEU1, SH3BP4, SMYD3, FAR2, TRAPPC4, SMS, GPX1, SOCS3, PHACTR2, RAB13, PSMD10, PLD3,
CLCA1, FTH1, RIT1, TTTY15, SMAD6, S100A4, FXYD2, LIMS1, NBL1, GCLC, MBOAT7, PENK, PRPF4, RCAN2, PHF20, MEA1, TMEM135, AMD1, KLK3, NID2, NDUFA3, THY1, BCL11A, AHR

Gene list: FAM47E
family with sequence similarity 47, member E.  (NCBI Entrez Gene Database, 100129583)
Link: https://ncbi.nlm.nih.gov/gene/100129583
